Organism: Mus musculus
Source: Enrichr library Gene Perturbations from GEO
Set type: genes differentially expressed after knockdown, knockout, mutation or overexpression of the named gene
Resource: http://www.ncbi.nlm.nih.gov/geo/

Up-regulated or higher (389):
1110038B12Rik, 1700012B07Rik, 1700023H06Rik, 1700025G04Rik, 1810065E05Rik, 2210411A11Rik, 2810459M11Rik, 2900054C01Rik, 4930431P03Rik, 5830443J22Rik, 6720475J19Rik, 9030425L15Rik, 9430081I23Rik, A230065C20Rik, Aass, Abhd17c, Acbd7, Acot1, Acsl4, Actg2, Ada, Adamts18, Aldoc, Alox12e, Angptl4,
Ankrd22, Ano1, Ap1m2, Apol7a, Arg2, Arhgap8, Arhgef16, Atf3, Atp12a, Atp13a4, Atp2c2, Atp6v1c2, Atp7b, Aurkb, B230214O09Rik, Baiap2l1, BC005685, BC021891, BC064078, Bcl2l15, Bdh1, Bend5, Bex1, Bex4, Bhlha15,
Bicdl2, Birc5, Bnipl, Bspry, C79250, Ca2, Ca6, Calca, Calml3, Camsap3, Capn6, Card14, Ccdc120, Ccn1, Ccna2, Ccnb1, Ccnb2, Cd14, Cd24a, Cdc25c, Cdca5, Cdca8, Cdcp1, Cdh1, Cdhr2,
Cdk1, Cdk18, Ceacam1, Ceacam10, Ceacam20, Cel, Cenpe, Cenpi, Cenpp, Cgn, Chi3l1, Chrdl2, Cish, Cited4, Ckap2, Cks2, Clca2, Cldn3, Cldn7, Cldn8, Clu, Cmtm8, Col13a1, Col4a5, Col4a6,
Col7a1, Col9a1, Col9a3, Crabp2, Cracdl, Crnde, Csn1s1, Csn1s2a, Csn1s2b, Csn2, Csn3, Cyp1b1, Cyp2d10, Cytip, D730002M21Rik, D830016K09Rik, Depdc1b, Dsg2, Dyrk3, Ect2, Egfl6, Egr1, Ehf, Lbp, Elf5,
Emid1, Epb41l4a, Epop, Esrp1, Etv6, Exph5, Fads2, Fam110a, Fam20a, Fam20c, Fam241b, Fam3c, Fbn2, Fkbp11, Fmo3, Folr1, Fos, Fosb, Foxc1, Foxm1, Foxq1, Foxs1, Fut4, Fxyd3, Galnt18,
Galnt3, Gjb2, Gjb6, Gk5, Gldc, Gm13648, Gm16136, Gm17250, GM20265, Gm266, Gm3373, Got1, Grhl1, Has2, Hepacam2, Hhipl2, Hook1, Hook2, Hoxd10, Hunk, Ica1, Id4, Igfals, Igfbp2, Igsf3,
Igsf5, Il17b, Irf6, Irs2, Irx1, Irx2, Irx3, Irx4, Irx5, Itga6, Itgb8, Jpt2, Kank4, Kcnk1, Kcnn4, Kctd14, Kdf1, Khdrbs3, Kif22, Kif4, Klc3, Klf11, Klra8, Kntc1, Krt14,
Krt15, Krt23, Krt5, Lama1, Lamb3, Lao1, Large2, Lgr6, Lipm, Lmo4, LOC100504837, LOC100505088, LOC624295, Lpo, Lrrc15, Lxn, Madcam1, Mal2, Mapk13, Marcksl1, Marveld2, Marveld3, Mela, Melk, Mest,
Mex3a, Mfap4, Mir205, Mki67, Moxd1, Mpzl1, Mtm1, Muc1, Muc15, Muc4, Myo5c, Nans, Ncapd2, Ncapg, Ncaph, Ndc80, Nfe2l3, Nipal2, Nnat, Myc, Noxo1, Nr4a1, Nrep, Nrtn, Nucb2,
Ocln, Ogfrl1, Oip5, Olah, Pabpc4l, Padi3, Panct2, Pard6b, Pbk, Pdlim3, Pgcka1, Phlda1, Pigr, Pkp3, Plcxd2, Plet1, Plscr1, Plscr2, Plxnb1, Pole, Ppnr, Prc1, Prnd, Proser2, Prss8,
Ptger2, Ptprf, Ptprv, Pycr1, Rab15, Rab20, Rab25, Rab4a, Rasal1, Rbp1, Rhov, Rnase1, Rnf128, Rpl17, Rps6ka6, Rrm2, Rspo1, Rtkn, Saa1, Saa2, Saa3, Sap30, Sbspon, Scnn1g, Sec14l2,
Sectm1b, Sertad4, Sftpd, Spp1, Sh3yl1, Shank2, Shc4, Shcbp1, Shisa2, Slc15a2, Slc16a12, Slc25a13, Slc28a3, Slc2a9, Slc34a2, Slc35f3, Slc39a14, Slc39a4, Slc39a8, Slc5a1, Slc5a8, Slc5a9, Slc7a5, Smpdl3b, Sowahb,
Sox10, Sox9, Spag5, Spc24, Speer8-ps1, Spint1, Spint2, St14, Stap2, Stmn1, Stx19, Susd4, Syne4, Syt9, Sytl1, Tbc1d8, Tc2n, Tcaf2, Tceal9, Tent5c, Tfap2a, Tfap2c, Tgfb2, Thbs1, Timd2,
Tjp3, Tlr2, Tmc4, Tmem132a, Tmem176a, Tmem176b, Tmem47, Tmem51, Tmprss13, Tmprss6, Tnc, Tnfsf11, Trim29, Trim46, Trps1, Ttpa, Tuft1, Tyro3, Ubd, Ube2t, Ucp2, Urah, Vdr, Vps37b, Vstm5,
Vwa5a, W91776, Wap, Wfdc18, Wfdc3, Wif1, Wnk4, Wnt5b, Rad51, Zfp184, Zfp239, Zfp7, Zfp821, Zwilch

Down-regulated or lower (210):
Agt Myh4 Neb Hpd Rnase2a Ltc4s Foxi1 Clic6 Acot11 Pparg Acta1 Myh2 Orm1 Hsd11b1 AI844685 Mgst2 Prg4 Ptger3 Hey1 Stc2 5930430L01Rik Gsta3 Sox6os Mtarc1 Ebf3
Klra22 Ank Sowahc Apoc3 Mlxipl Cela1 S100a9 Pvalb Tmprss2 Elovl6 Chchd10 Negr1 Lipg Scn4b Enpep Slc2a4 Dmrt2 Sprr1a Fgb Casq1 Cth Ckmt2 B230114P17Rik Immp2l Zfp979
Adcy10 Ctsr Trpc6 Dlat Foxa1 Six1 Usp18 Cpt1b AI464131 Serpina3m Gipc2 Mid1ip1 9630013D21Rik Ppp1r3c Mybpc2 Ampd1 Mogat2 Mylpf Dgat2 Cox8b Abhd3 Ces1f Aspg A030001D16Rik Ppp1r3d
Itih2 Cmya5 Gm14290 Dipk1b Wfdc2 Adh1 Sbk1 Me1 Tuba8 Plin5 Mtfp1 Gm6277 Atp2a1 Lmod3 Fgg Chil3 Bmp2 Kcna5 Kcnb1 Hacd2 Smpx Ccn5 Pianp Spata6l Usp2
Phlda3 Actn2 Crym Adig S100a8 Rarres1 Mogat1 Pygl Myh1 Tlcd3b Nrg4 Tnnt3 Adtrp Pir AU015536 Acsm3 Ly6d Pla2g2d Poln Tnnc2 Kcnj15 Actn3 Ppargc1a Aqp5 Agl
Tslp Cisd3 Prom1 Cox7a1 Tnni2 Slc25a33 Cxcl15 Cpeb2 S100b Ucp1 Pnpla3 Tmem45b Aox3 Amtn Gpd2 Ppp1r1a Ralgapa2 Cd27 A530030E21Rik Gck Pfkfb1 Upk3a Pygm Ang3 Fam25a
Cd207 Sh2b2 Hk2 9630019E01Rik Myot Elovl3 D430020J02Rik P2rx5 Slc25a35 Rasgef1c Nrap AI317395 Aspa Pcolce2 2010003K11Rik Fcna Sycp3 Angptl8 Bcl2l10 Klra20 Mc2r Rgs7 Pgam2 Megf9 Cmbl
Tinag Paqr9 Tbx1 Rbpms2 Hey2 Nap1l5 Ido1 Agpat2 Sprr2f Otop1 Ppp1r3b Slc2a5 Adat2 Atp1a2 Cyp1a1 Gys2 Myom1 Slc4a4 Gbe1 Mup10 Syt12 Mdga2 Insig1 Mcrip2 Slc7a10
Acss2 Zfp982 Sgcd Myl1 Ryr1 A530053G22Rik C86695 Nat8l Eno3 Trim63

Gene set: Cav3 KO mouse GSE12881 sample 44
Study: GSE12881
